Gene set: Tetrandrine
Species: Homo sapiens
Database: Enrichr library LINCS L1000 Chem Pert Consensus Sigs
Set type: genes differentially expressed after treatment with a drug or compound
Resource: https://maayanlab.cloud/sigcom-lincs/#/Download

Up-regulated or higher (246):
MICU1, MACF1, AK4, TF, TKT, MSMO1, TGFBR3, NFKBIA, MOSPD1, SREBF2, SLC2A6, ANXA2, MICA, AGTR1, TUBA1A, BASP1, ATXN1, GNPDA1, GSTZ1, LGALS8, LRP8, DNAJB9, PGD, LOX, IL17RB,
FOXN3, EFNA1, DPP4, ENO2, PRSS8, ARMCX1, GOLPH3L, CEACAM5, WIPI1, PFKFB3, ASNS, LDOC1, TMC5, SMPDL3A, LIPA, DRAM1, PHGDH, STAP2, ANKRD10, IDI1, HERPUD1, PIR, ADGRG1, SC5D, BHLHE40,
MAP1LC3B, ALDOC, ORAI3, TXNIP, MXI1, CARHSP1, SPP1, HSD17B14, DIO1, TRIM2, TMEM97, SPINK1, SLC2A3, STX3, ARHGAP12, PANK3, MTUS1, GREB1, PROM1, TSC22D3, FABP3, TMPRSS2, FAM117A, MAGED1, VAT1,
TFPI, HSPA13, SFTPA2, CETN2, BNIP3, PNPLA3, NDRG1, QPRT, DDIT4, TFRC, AFF1, LBH, ATP9A, TNIP1, LIPG, IKZF1, P4HA1, FADS2, VLDLR, PRDX1, SQLE, HSPA1A, IDH1, ME1, SOX4,
L1CAM, SV2A, RDH11, CNOT4, GRB10, BNIP3L, UAP1L1, SLC29A2, ERG28, RUNX1, FASN, SCD, PSAP, FDPS, IL32, ACLY, RNMT, TRAK2, ABHD3, TMEM135, HMOX1, FDFT1, MGLL, PXDN, ASCL1,
DUSP3, DHCR7, KDELR3, AACS, SLC2A10, CYB5A, ISG20, FGFBP1, GBE1, SLC43A3, ACKR3, DCLK1, HMGCR, TMEM45A, HPGD, MICB, TRIB3, NPC1, FADS1, JUND, FN1, SLC6A8, KDM3A, HMGCS1, MGST3,
FNBP1, SREBF1, WFS1, ELOVL5, TUBB6, DBI, INSIG2, HSD11B1, GULP1, CD55, RGL1, AMDHD2, FBXL12, RRAGD, WBP2, LAMTOR3, CYB5B, MME, EBP, P4HA2, ATP6AP1, MYOF, PER3, SLC75A1, ABHD4,
ELOVL6, ACSL3, BAMBI, INSIG1, SLC17A5, LRRN3, SDCBP, JADE2, SQSTM1, HSD17B7, ACACA, FMO5, ZFP36L2, ERO1A, IGFBP2, MVK, NPC2, HK2, EMP3, NRIP1, MVD, LPIN1, NEU1, CD46, MLPH,
XPNPEP1, FTH1, TBX3, TRAPPC3, NUPR1, REEP1, IL6ST, LPIN2, ALOX15B, ACAT2, FAM50A, GSTM3, CCNG2, TM4SF1, PQBP1, IGF2R, ADIPOR2, GPNMB, BLVRB, SSR4, SERPINA1, HILPDA, LGALS1, RRAGC, OGT,
TNFSF10, SLC12A2, TM7SF2, OPTN, GNE, STXBP1, LSS, LDLR, DHCR24, DDIT3, ANG, CYP51A1, NTRK2, IRS2, NSDHL, TMEM41B, JPT2, SFXN3, DPYSL2, ZNF91, STC2

Down-regulated or lower (240):
ABCA1 ABCF2 ABCG1 ACAA1 ACTA2 ADIRF AHR AKIRIN1 AKR1B1 ALDH3A1 ANXA1 AOPEP AREG ARPC5L ASRGL1 ATP5F1D ATP5MC3 ATP6V1B1 ATXN10 AURKA AURKB BAG2 BIRC5 BMI1 BOP1
BTBD1 BUB1 C1QBP CA2 CADM1 CALCB CAMK2N1 CCN1 CCN2 CCND3 CCNE1 CCT6A CD38 CD40 CDC20 CDKN2C CDKN3 CNIH1 COL18A1 COL1A2 COMP COX5A CREB1 CRELD2 CRIP1
CSGALNACT1 CTPS1 CXCL11 CXCL9 CXCR4 CYP24A1 CYP26B1 CYTL1 DEPDC1 DGKZ DIRAS3 DLC1 DLD DLGAP5 DPH2 DR1 ELAC2 ELOC ELP1 EOGT EREG ETFB EXT2 FAM107A FASTKD1
FBLN5 FDXR FHL2 FLAD1 FOSB FOXG1 GADD45A GADD45B GJA1 GLDC GLIPR1 GMDS GNAI1 GRB14 GTSE1 HCLS1 HJURP HMGA1 HOXB7 ID1 ID3 IDH3A IDO1 IER5 IFI44L
IPO13 ITGA6 JAG1 KIF14 KIF20A KPNA2 KRT17 KRT7 KYNU LAMB1 LMNA LSM2 LTBP3 LXN LYPD1 MAGEB2 MAL MAPK1IP1L MDFIC MECOM METTL5 MLF1 MRPL12 MRPS10 MRPS12
MRPS2 MTERF3 MTIF2 MTRR MUC16 MYBL1 MYCBP NDUFA10 NEO1 NID2 NNMT NOP56 NOTCH3 NPM3 NR2F1 NR4A2 NUDT3 NUP37 ODC1 ORC5 PABPC4 PARVB PCK1 PDE10A PERP
PFDN4 PLA2G2A PLAAT1 PLCL1 PLEKHF2 PLK1 PLS3 PLXNB2 PNMT POLR2L POSTN PPM1G PPP1R14B PPP1R1A PRKACB PRKAR2B PRKCI PRKDC PSRC1 PTK2B PTP4A1 PXN RANBP1 RBKS RBP4
RCAN1 RFK RGCC RGS10 RNASE6 RNPEP RPF1 RPP40 RRP12 RRP7A RRS1 RUVBL1 S100A7 S100A8 S100A9 S100P SAMM50 SATB2 SCAF4 SCG2 SCGB2A1 SCO2 SERPINB9 SERPING1 SF1
SLC14A1 SLC3A1 SLPI SMTN SNX7 SOX17 SPDL1 SRGN SRM STEAP3 TAF10 TAGLN TESC TFPI2 TGFB2 TGM2 THBD THBS1 TIMM10 TKTL1 TMEM131 TMEM260 TMPO TOB1 TREM1
TRHDE TRIAP1 TRIM28 TRIP13 TRIP6 TUFM UBE2S UBE3C UNG UPK1B UQCRFS1 VRK2 YKT6 ZBTB20 ZNF45
